cefoxitin-7148
Homo sapiens, Harmonizome dataset CMAP Signatures of Differentially Expressed Genes for Small Molecules

Set type: small molecule perturbation
Association: gene-small molecule associations by differential expression of gene following small molecule perturbation
Measurement: gene expression by microarray

Increased expression (97):
ABCA1, ABCB6, ACVR1B, ALDH7A1, ANG, ARAP2, ARHGDIA, ARHGEF5, ATXN7L1, BIN1, BMP1, BRF1, BTN3A1, CCNA1, CD22, CDH8, CDKL3, CHMP6, CNTNAP2, CYP1A2, DCAKD, DENND4A, DHODH, DUSP10, EFNA5,
ELOVL5, EPHB2, ERCC1, ERN2, ETV1, FKBP15, FOXG1, FRAT1, FUZ, GABARAPL1, GGA2, GLYR1, GPX2, GUCY1A1, H2BC17, HAPLN1, HDGFL3, HNF1B, HNRNPL, HOMER3, HOXA4, HSF2, IFIH1, IFT74, IGFBP3,
INF2, ITGA10, KRIT1, LSM4, LYPD1, MAPK12, MAST4, MDFI, MFSD6, MLYCD, MVK, MYB, MYL4, MYLK, MZF1, NF2, NKX3-2, NPFFR1, OGDHL, OPTN, PAIP2B, PLK4, POLH, PPP4R3A, PRKCA,
PRKCI, PTBP3, RAB2A, RBCK1, RNF126P1, SCARA3, SCARB1, SH3BP2, SHANK2, SLC12A4, SRD5A3, TMEM80, TNFRSF8, TRAF3IP2, VAMP2, VCL, VWA8, WDR1, ZBTB22, ZNF467, ZNF79, ZNF862

Decreased expression (98):
ABI1, ADPRM, ANKEF1, ANOS1, ANXA10, ARID4A, ATP8B2, BDH1, C2CD5, C2orf42, C5orf15, CALCOCO1, CAPN5, CCRL2, CD70, CDK5RAP2, CEP170B, CERT1, CRYL1, DCLRE1A, DGKD, DKFZP586I1420, DYRK3, E4F1, EDIL3,
ENTPD5, FAM222B, FBXW12, FOXJ2, GLCE, GOLGA3, H3C2, INAVA, INCENP, IRF6, IRF9, KBTBD4, KIAA0232, KIN, KPNA4, LINS1, LY6E, MAN2B2, MANBA, MB, MELK, MGC12488, MITF, MKS1, MMP13,
MON1B, NAP1L3, NECAB3, NOL6, NRSN2, OPA3, PACSIN3, PALB2, PARD6A, PIM1, POLR2J, PPP4R3B, PRKRIP1, PRPF8, PTK7, RARS1, RBL1, RESF1, RHOC, RPA2, RPAP2, RPL7A, RUVBL1, SEMA3A, SERTAD3,
SFMBT1, SIX1, SLC38A12, SMG1, SNX15, SOD3, STX17, TAGLN3, TIMM10, TMC5, TMEM242, TMOD3, TNNI3, TNS2, TUBA3C, TULP4, UNG, USP5, ZFP36, ZMYM3, ZNF175, ZNF189, ZSCAN5A
